Organism: Homo sapiens
Source: Harmonizome dataset Tahoe Therapeutics Tahoe 100M Perturbation Atlas
Set type: drug perturbation
Association: gene-drug perturbation associations by differential expression of gene following drug perturbation
Measurement: gene expression by RNA-seq

Increased expression (100):
AREG, HSP90AB1, HNRNPA2B1, ANXA1, DST, PABPC1, SRRM2, RPL3, CPOX, TPM3, MYH9, EIF1, SLC38A2, HNRNPH1, ERRFI1, SPTBN1, ITGB1, TAF15, ERC1, CRIM1, XPOT, HNRNPA1, HSPD1, WNK1, CSNK1A1,
CPNE1, NPM1, TPI1, EZR, HDGF, ANKRD36, SET, RPS2, HNRNPU, DSPP, MYL6, RPS3, KTN1, PCBP2, HSPA8, HUWE1, RPS12, RERE, RAB6A, DNAJC5, PNN, NFE2L1, SPATS2, NUMA1, PDK4,
KLC1, NHSL1, PDIA6, KIF5B, MACF1, HERC4, SETD5, SERPINB2, AKAP12, PPP1R15A, TRIO, KDM3A, CEP250, EIF4G1, EHBP1L1, SYNE2, BNIP3L, AHNAK, PLEC, GFPT1, CTNNA1, LUC7L3, YEATS2, EGLN1, EEF1A1,
RPL41, DYNC1H1, SMG1, NCKAP1, ZNF292, ARHGAP12, LPP, PRKCI, P4HA1, HNRNPUL2, CDK19, FKBP4, CEP70, HSP90B1, VMP1, YWHAZ, ROBO1, ATP2C1, CKAP5, BIRC3, MSN, PCM1, DDX39B, HNRNPR, MED13L

Decreased expression (100):
- GAPDH (glyceraldehyde-3-phosphate dehydrogenase)
- VIM (vimentin)
- TMSB10 (thymosin beta 10)
- SEMA3A (semaphorin 3A)
- RAB7A (RAB7A, member RAS oncogene family)
- NLGN1 (neuroligin 1)
- HMGA1 (high mobility group AT-hook 1)
- ATP5F1B (ATP synthase F1 subunit beta)
- PDE4D (phosphodiesterase 4D)
- HSP90AA1 (heat shock protein 90 alpha family class A member 1)
- FTL (ferritin light chain)
- CUBN (cubilin)
- SCD (stearoyl-CoA desaturase)
- EGR1 (early growth response 1)
- PCDH7 (protocadherin 7)
- RPS24 (ribosomal protein S24)
- SMURF2 (SMAD specific E3 ubiquitin protein ligase 2)
- TPT1 (tumor protein, translationally-controlled 1)
- RPLP1 (ribosomal protein lateral stalk subunit P1)
- MYL12B (myosin light chain 12B)
- ACTG1 (actin gamma 1)
- RPL35A (ribosomal protein L35a)
- CCND1 (cyclin D1)
- ROBO2 (roundabout guidance receptor 2)
- ZNF804A (zinc finger protein 804A)
- POTEF (POTE ankyrin domain family member F)
- TUBA1B (tubulin alpha 1b)
- LDHA (lactate dehydrogenase A)
- RPLP0 (ribosomal protein lateral stalk subunit P0)
- TBL1XR1 (TBL1X/Y related 1)
- RASAL2 (RAS protein activator like 2)
- ANKRD28 (ankyrin repeat domain 28)
- BCHE (butyrylcholinesterase)
- SMC4 (structural maintenance of chromosomes 4)
- RPS6 (ribosomal protein S6)
- HMGB1 (high mobility group box 1)
- PHLDA1 (pleckstrin homology like domain family A member 1)
- PFN1 (profilin 1)
- ADGRG6 (adhesion G protein-coupled receptor G6)
- FUS (FUS DNA/RNA binding protein)
- PPP2CA (protein phosphatase 2 catalytic subunit alpha)
- GCG (glucagon)
- HSPB1 (heat shock protein family B (small) member 1)
- RPL38 (ribosomal protein L38)
- GNB1 (G protein subunit beta 1)
- HMGA2 (high mobility group AT-hook 2)
- CMSS1 (cms1 ribosomal small subunit homolog)
- ALDH1A1 (aldehyde dehydrogenase 1 family member A1)
- PSMD14 (proteasome 26S subunit, non-ATPase 14)
- MGAT4C (MGAT4 family member C)
- CDH12 (cadherin 12)
- VDAC1 (voltage dependent anion channel 1)
- ADIPOR2 (adiponectin receptor 2)
- RPS16 (ribosomal protein S16)
- RPL34 (ribosomal protein L34)
- CELF2 (CUGBP Elav-like family member 2)
- TUBB4B (tubulin beta 4B class IVb)
- H1-0 (H1.0 linker histone)
- IFIH1 (interferon induced with helicase C domain 1)
- DEK (DEK proto-oncogene)
- TFPI (tissue factor pathway inhibitor)
- CNOT2 (CCR4-NOT transcription complex subunit 2)
- BSG (basigin (Ok blood group))
- CNRIP1 (cannabinoid receptor interacting protein 1)
- PPDPF (pancreatic progenitor cell differentiation and proliferation factor)
- HELLS (helicase, lymphoid specific)
- LOC102724023 (glutamine amidotransferase class 1 domain containing 3B)
- RACK1 (receptor for activated C kinase 1)
- TUBB (tubulin beta class I)
- VTI1A (vesicle transport through interaction with t-SNAREs 1A)
- DKK1 (dickkopf Wnt signaling pathway inhibitor 1)
- USP34 (ubiquitin specific peptidase 34)
- SLC7A11 (solute carrier family 7 member 11)
- H3-3B (H3.3 histone B)
- TMEM123 (transmembrane protein 123)
- IPO7 (importin 7)
- YBX1 (Y-box binding protein 1)
- HSPA5 (heat shock protein family A (Hsp70) member 5)
- CAPNS1 (calpain small subunit 1)
- RPL28 (ribosomal protein L28)
- RPL9 (ribosomal protein L9)
- YAP1 (Yes1 associated transcriptional regulator)
- TM4SF1 (transmembrane 4 L six family member 1)
- FTH1 (ferritin heavy chain 1)
- ATAD2 (ATPase family AAA domain containing 2)
- RAP1B (RAP1B, member of RAS oncogene family)
- CCN2 (cellular communication network factor 2)
- KPNB1 (karyopherin subunit beta 1)
- RPS15 (ribosomal protein S15)
- LDHB (lactate dehydrogenase B)
- IARS1 (isoleucyl-tRNA synthetase 1)
- CDK12 (cyclin dependent kinase 12)
- TUBA1C (tubulin alpha 1c)
- RTN4 (reticulon 4)
- RPL32 (ribosomal protein L32)
- RAB1A (RAB1A, member RAS oncogene family)
- RPS23 (ribosomal protein S23)
- CLDN1 (claudin 1)
- JMJD1C (jumonji domain containing 1C)
- MARCHF6 (membrane associated ring-CH-type finger 6)

Gene list: Edoxaban (tosylate monohydrate)_A-427
Edoxaban (tosylate monohydrate) perturbation in A-427 cell line (Tahoe Therapeutics)
